# Single-Step High-Dose Selection Scheme GSE137290 4

Organism: Homo sapiens
Source: Enrichr library RNAseq Automatic GEO Signatures Human
Set type: genes differentially expressed between conditions of a GEO RNA-seq study

Up-regulated or higher (250):
ABCA1 ABTB3 AC007325.2 ACP6 ADAM19 ADAMTS15 ADAMTS7 ADGRB2 ADIRF AFAP1L2 AGBL5 ALDH1A3 ALDH3B2 AMOTL1 ANKRD33B ANKRD36C ANTXR2 APOD AQP3 ARHGDIB ATP2A3 ATP9A B3GAT1 BAHCC1 BAIAP3
BCAS1 BCL6 BCL9L BHLHE41 BPIFA2 C1QTNF1 CACNG4 CADM1 CALB2 CALD1 CAMK2N1 CAV1 CCL22 CCN1 CCN2 CD109 CD70 CDS2 CEACAM1 CEACAM5 CEACAM6 CFDP1 CGNL1 CHAC1 CHGB
CHST15 CIB2 CLIC5 CLTRN CNTNAP3 CNTNAP3B COL17A1 CORO2B CP CRABP2 CRMP1 CSF2RA CST1 CYB5B CYP24A1 CYP3A5 DACT2 DCBLD2 DENND11 DNAH2 DOCK4 DOCK9 DSG2 DUSP5 ECM1
EDAR EDN1 EEF1A2 EEPD1 EPB41L1 EPHA4 EPHB6 ESYT2 ETS1 EVPL FILIP1L FLRT3 FMNL1 GADD45B GCNT3 GDA GDPD5 GGT7 GJB4 GLRX GOLGA7B GPCPD1 GSN HAS2 HCAR1
HDAC9 HOXB8 IDS IGF2 IGFBP6 IL33R IL37 IRS2 IRX4 ITGA10 JARID2 KCNF1 KDM7A KIAA0040 KLB KLK10 KRT15 KRT6A KRT6B LAMB3 LAMC2 LAPTM4A LFNG LGALS3 LGALS8
LGI2 LGR5 LPIN2 LTBP3 MAGED2 MAML2 MAVS MEIS3 MELTF MFGE8 MGAM2 MGAT5 MIMS2 MLPH MMD MMP24OS MMP7 MTMR11 MUC20 NCKAP5 NDE1 NDRG1 NDRG4 NES NFKBIZ
NMNAT2 NOL4L NTRK2 NYNRIN OLFM1 OLFML2A OPTN PADI2 PADI3 PCDHGC3 PCED1A PDE5A PDP1 PHACTR3 PIK3AP1 PIWIL1 PLA2R1 PLAAT3 PLAC8 PLCG1 PLCXD1 PLEK2 PLEKHB1 PLK2 PMEPA1
PON2 PON3 PPL PRODH PRSS23 PSAPL1 PSD3 PTCHD4 PTGES PTK2B PTPRN2 PXN QPCT RNASE4 RNF207 RNF24 RPL9P8 S100A14 S100A2 S100A4 S100A6 SBK1 SCEL SCUBE3 SEPTIN3
SERPINE1 SESN3 SLC26A2 SLC27A1 SLC2A10 SLC4A11 SMIM3 SMOC1 SMPD3 SNN SORL1 SOX13 SRPX SRPX2 ST6GALNAC3 STMN1 SULF2 SVIL SYTL4 SYTL5 TBC1D8 TCN1 THSD4 TIMP3 TINAGL1
TLDC2 TLR4 TLR6 TM4SF18 TMPRSS13 TMPRSS2 TMPRSS4 TMSB10 TNFRSF11B TNS4 TRIM31 TSC22D3 TTC31 TTC9 TUBA4A TXNIP UACA UBE2H UNC5A UPK3BL1 UTRN VGF VWA2 YPEL3 ZNF185

Down-regulated or lower (250):
AARS1, ABLIM1, ADAM23, ADH1C, ADIPOR2, AGR3, AHR, AK4, ALAS1, ALDH2, ANK3, ANXA10, APOL1, ARL14, ASNS, ATF5, ATP1B1, ATP1B3, ATP2B1, ATP5F1B, BAG2, BHLHE40, BMP4, C12orf75, C6orf132,
CA12, CADPS2, CAND1, CAPZA2, CCDC198, CCDC88A, CCT2, CD44, CD47, CDC25A, CDKL5, CDV3, CEBPG, CELF2, CISH, CKMT1B, CLDN2, COBLL1, COL12A1, COLGALT2, COTL1, CREB5, CS, CSTB, CTH,
CTSC, CTSS, CYP2B6, CYP2C18, CYSTM1, DDX21, DDX23, DENND5B, DHCR24, DLC1, DNAJC12, DNAJC15, DNM2, DRAM1, DTX3L, DUSP16, DYNC1I1, DYRK2, E2F7, ENC1, ENO1, ETS2, ETV1, EXT1, F2RL1,
FADS2, FBN2, FLVCR1, FN1, FYN, G6PD, GALNT4, GARS1, GATA6, GCLC, GCNT1, GFM1, GMDS, GOT1, GPAT3, GPC3, GPC4, HAVCR1, HEPH, HKDC1, HMGCS2, HMGN3, HNF1B, HSPA1A, HSPA1B,
HSPA8, HSPA9, HSPH1, IDH1, IFT57, IL18, ING3, IQGAP2, JCAD, JMJD6, JPT1, KCND2, KCNN4, KIF1B, KIF21A, KITLG, LAMB1, LARP4, LDHA, LDLR, LEMD3, LGALS4, LHFPL3, LLPH, LONP1,
LRRC59, LRRFIP1, LSAMP, LSM8, LURAP1L, MAOA, MAOB, MARS1, MDFIC, ME1, MECOM, MET, MGST1, MIA2, MIPEP, MKX, MPC2, MRPS35, MTHFD2, MUC1, MYC, MYO1D, MYO7A, NARS1, NEBL,
NEK9, NIBAN1, NNMT, NOP2, NPC1, NPNT, NUDC, NUP107, NUP88, ODAD2, OSMR, PA2G4, PAK1, PAPSS2, PCBP2, PDZD8, PDZK1, PFKFB2, PGM2L1, PHGDH, PIP5K1B, PLA2G4A, PLOD2, PNP, PPARG,
PPM1L, PPP1R1B, PRRG4, PSAT1, PTGER2, PTPRB, PTPRM, PUS1, PVR, RAB21, RAB27B, RAB3IP, RAP1B, RAPH1, RCAN1, RDH11, REPS2, RERG, ROBO1, RPAP3, RPS26, RPS6KA3, RUVBL1, SACK1B, SAMD4A,
SARS1, SCN8A, SEPHS2, SGMS2, SHMT2, SIRT1, SLC12A2, SLC31A1, SLC38A4, SLC4A4, SLC6A9, SLC7A5, SLC9A2, SLCO1B3, SLFN11, SLFN5, SMAGP, SNTB1, SOCS2, SPATS2, SPTSSB, SRPRB, ST6GAL1, ST7, STAT3,
STK38L, SUCNR1, SYBU, TBC1D30, TES, TFAP2A, TKT, TMT1A, TNFRSF21, TRIB3, TRIM25, TSPAN12, TSPAN8, TUBA1C, UBE2L6, UGT1A6, UPK1B, VAV3, VDR, VILL, VSIG1, WARS1, XPOT, YARS1, ZBED3

Study: GSE137290
